Organism: Mus musculus
Source: Enrichr library HDSigDB Mouse 2021
Set type: gene signatures collected for Huntington's disease research
Resource: https://www.hdinhd.org/

Genes (77):
Wnt10a Cartpt Rom1 Cela2a Adipor1 Gucd1 Prima1 Grtp1 Kcnip1 Gnat2 Rabgef1 Ppp2r5c Nxph1 Plpp2 Rtbdn Rdh12 Opn1mw Grk1 Ngfr Rho Lpl Spag5 Fgf17 Ap2a2 Tnfsf12
Kpna2 Opn1sw Fgf1 Tdrd7 Fndc1 Chrna6 Serinc4 Dpf3 Rnf123 Pax6 Pcp2 Cabp1 Cxcl14 Mgll Uckl1 Samd11 Polr3k Igfbp4 Lynx1 Reep6 Kcnj14 Tfap2a Pde6h Rgs4 Csdc2
Calb2 Tmlhe Arr3 Gpsm3 Chrna3 Esrrb Dbp Csrp3 Vip Rasd2 Aqp1 Cabp5 Stk35 Stac2 Kcne2 Xiap Hunk Cacna2d3 Dppa4 Polg2 Mef2c Col5a2 Ssbp4 Tnfsf13 Rprm
Kcnb1 Ptprk

Gene list: Genes Down-Regulated In Expression In Retina Of 9 Wk R6/2 HD Mice GSE3634
Study: GSE3634
